# CPC018 MCF7 24H-mifepristone-10.0

Organism: Homo sapiens
Source: Enrichr library LINCS L1000 Chem Pert
Set type: genes differentially expressed after treatment with a drug or compound
Resource: https://clue.io/

Up-regulated or higher (27):
GAPDH ADH5 FSD1 MARS1 ITGA4 LSM14A FSHR H2BC8 PRB1 BRD3OS DBP MSX1 ZNHIT3 NPAS2 ACO2 DICER1 YME1L1 GPR65 CBX8 KERA CCND2 ARHGAP12 KCNK5 HLA-DRA ABR
ARHGAP26 DPT

Down-regulated or lower (5):
- ANK2 (ankyrin 2)
- ATXN10 (ataxin 10)
- CYP2C9 (cytochrome P450 family 2 subfamily C member 9)
- POP4 (POP4 ribonuclease P/MRP subunit)
- UTP25 (UTP25 small subunit processome component)
